# Changes Reh Following Cdc42 GSE152836 1

Organism: Homo sapiens
Source: Enrichr library RNAseq Automatic GEO Signatures Human
Set type: genes differentially expressed between conditions of a GEO RNA-seq study

Up-regulated or higher (250):
YIPF3 RBMS3 ORAI3 TK2 H1-10 LAIR1 HLA-A BBC3 C1RL CD79A FYN MAF1 BCL2L1 OSBPL2 IRF1 MR1 RNASEL TNFRSF10B NAV1 CCDC92 KSR1 NIBAN1 PPP1R18 FBXO32 MDM4
BTG2 OSCAR TRIB3 GOT1 AFAP1L2 GPR108 ASS1 POU2AF1 HLCS HLA-DRB1 ARHGEF6 RETREG3 HCK CYTH3 ZNF75D ATP1A3 CCDC28A TRIM66 EIF1 BCAS3 CREBBP BMPR2 ZBTB7B PSAP JAG1
SMOX LONP1 ARPP21 SKIL STK32B NFE2L1 LRP1 KLF13 DDIT4 MED13L TSC22D3 PDCD4 ARSD CHD2 PHF21A DDIT3 SH3RF3 UTRN TMCO4 ICAM2 LILRA2 UBXN6 KAT6B LRP10 IL17RA
CTSO CCNDBP1 AARS1 PLXNA1 ANAPC16 TRANK1 HLA-E SYNE1 LAMC1 SH3PXD2A SUN2 RGS16 SARS1 RNF19B ZNF740 BMF CECR2 JAK1 HLA-DMB ZER1 FLRT1 PPP1R15A PIK3CG MAP1LC3B TXNIP
SNHG32 BTN3A1 DMGDH P2RX7 PAX5 MFAP4 GAB2 UBE2H RNF44 LIPC RCSD1 SESN2 CEBPB RGPD2 HLA-DPB1 SEL1L ZNF333 CBLB TCEA1 CRMP1 CALCOCO1 ZFAND3 ZNF862 PTPDC1 AGO4
PCK2 MEGF8 ACAD11 IRF7 KDM4B VANGL1 MOB3A CLIP2 UNC5B HS3ST3B1 IRS2 CD74 RUNX1 NOP53 FBXL20 RPS6KA2 ATOSA IRX1 ARID1B JDP2 SERPINH1 KDM6B R3HDM2 ZBTB20 ERN1
HERPUD1 CARS1 KBTBD11 HLA-DMA ATF5 AC240274.1 ZHX2 PLCG2 HBP1 PCMTD1 YIPF2 TENM4 PBXIP1 GCC1 MLXIP GPSM3 NBR1 ITGA5 CSRNP1 RALB TRAPPC2 MARCHF8 BEST1 WDR11 CYFIP2
ISY1-RAB43 WARS1 SMIM14 KHNYN H1-0 SLC44A2 NBR2 EDEM1 SLC7A5 NIPAL3 ZC3H6 KLC4 PLPP5 YPEL5 SYTL1 RNF122 ESRP1 DGKD HLA-DOA TRIM68 ZMAT1 AKNA MARF1 CCPG1 RBCK1
RIMS3 IGHM SLC3A2 SH3KBP1 KIF21B SH2D3C CARF RNF187 SYNE3 SEPTIN9 HOMER2 FURIN ETV6 ZMIZ1 IGFBP2 KLHL24 SH3TC1 NR3C1 RUSF1 RP11-500M8.7 NCOA1 LMBR1L KLHDC7B P2RX5 SERINC3
PARP6 CREB3L2 KLF7 MTMR3 PLD1 PTPRE ATF4 CREBRF CBX4 CTDSP2 RPL15P3 SLC35E2B FERMT3 ARHGEF10 BTG1 CARINH YPEL3 ATG13 THSD7A RP11-447L10.1 LBH RAB37 LAT2 CD99 H6PD

Down-regulated or lower (250):
EBNA1BP2 DUT HSPE1 BLM SMC5 ATAD5 MTHFD1 HSPD1 GINS1 POLA1 CTNNAL1 ERCC6L DNAJC9 TFRC MCM10 DHX15 DDX46 FADS2 QSER1 ENO1 SLBP SFPQ SLC25A5 CD83 PCNA
SLC20A1 SRSF10 GGCT SUCNR1 PSMG1 CHEK1 RPA1 POLE3 UBR7 LDHA ORC1 PPIA MCM7 NASP TTF2 ACAT2 EXO1 MCM3 IPO5 HADH CALR EBP SMS BRI3BP BRCA1
GINS3 EIF5B SNRPD2 CHAF1A LIMA1 RANBP1 RRM1 MCMBP PEG10 RCC1 HPGD PA2G4 LMNB1 HNRNPAB SNRPD3 PSMD2 NUP155 TMEM97 ATP5MC3 PPIF ACLY PEBP1 PAICS ODC1 SFXN1
XRCC6 RBM14 NAA50 CDK4 DBI WDHD1 CSE1L MCM6 FABP5 HSP90AB1 SLC39A10 URB2 HMGN5 FABP5P7 PRDX1 EIF4A3 TK1 PGK1 BRIP1 TUBA1B ELOVL6 BARD1 SRSF1 GK UBE2N
DHX9 NDUFS5 SKP2 NCAPD3 TPI1 HNRNPDL DLAT ACOT7 HMGB3 SLC29A1 CAMK4 GMNN CCT5 BRCA2 AHCY DHFRP1 CHAC2 CYB5B SACS FIGNL1 CYP51A1 GPI ACACA CORO1C ALYREF
RRM2 DNA2 LPCAT1 HSPH1 RBM12 SRSF2 SF3A3 CTPS1 PM20D2 JPT2 PGAM1 CPAP SQLE NME1 CHCHD2 XRCC2 SERBP1 CDC7 ESCO2 GINS2 NUP62 FUBP1 RRP1B HMGCS1 VDAC1
MSH2 CLSPN TOPBP1 ZRANB2 ZWINT CDK2AP1 TIPIN HELLS LCP1 TICRR PKM PRPS2 FRG2C NME1-NME2 PSMC3 NOLC1 PNP RFC3 GOT2 PSMD1 HSPA8 PDSS1 STIP1 PRPS1 PRDX3
ATP5MF POLD3 DHCR7 AMD1 PTMAP5 TUBB SRSF7 HSP90AA1 HNRNPM SUMO2 POLQ CENPI SNRNP25 FKBP5 CEP152 ATAD2 TRIP13 LYAR RBBP7 CHML GMPS PCLAF HNRNPR FKBP4 ZGRF1
PTMA FDPS SUV39H2 PPAT SNRPD1 EIF4A1 HNRNPF EIF5A YWHAQ DTL ICMT NCAPH ALDH18A1 MCM8 SVIP RFWD3 E2F7 PRIM2 ATP5MC1 CDC25A FAM111B FDFT1 SLC43A3 DHFR SNRPF
SUPT16H SHCBP1 CDC6 AK2 H2AZ1 NUCLEOLIN OXCT1 NUDC FH RAN FRG2B DSCC1 HNRNPA3 TCERG1 MASTL ITPRIPL1 GINS4 YBX1 FEN1 CYCS POLA2 RAD51AP1 DARS2 ANP32E TCP1

Study: GSE152836
